GSE137631 Obese-RYGB NoExercise Hs Muscle
Homo sapiens, Enrichr library Diabetes Perturbations GEO 2022

Study: GSE137631
Set type: genes differentially expressed in disease samples or models against controls
Resource: https://appyters.maayanlab.cloud/#/Gene_Expression_T2D_Signatures

Up-regulated or higher (221):
PYGO2, HSPB9, SLC25A25, NAT16, HSFX2, MRM1, SRC, KATNAL2, TCF20, HES1, SUMF1, GLRX2, SERPINA5, CHERP, MON1A, SAMD14, TRIM39, CPEB2, SDHAF3, AVPI1, PRRT1, RGS6, HTN3, ACVR1, GPT,
UBE2S, LRSAM1, PIK3C2B, SP2, ZNF697, IL12RB2, TSEN15, AGPAT1, CIB2, TSPAN1, NXPH3, TP53I3, SOX12, HSPA12A, IL19, TRAPPC1, PFDN6, DCUN1D5, RCBTB2, RASD1, SLC35G2, CHIC2, PPP2R5B, KDM1A, SNPH,
RNF34, ZNF668, DLK1, ZMYND19, AKR1C3, RIPK2, GNG10, NUDT8, RELL1, SLC52A2, LRR1, ECE2, NINJ2, COL4A6, ANKRD2, ENG, SGPP1, HES6, MMP15, MAOA, ZNF821, NPIPA8, PHACTR3, NAP1L2, CSF3,
ZNF541, PDZD4, ESRRA, CLIC6, CLEC18A, WHR1, MZT2B, WDR18, FABP3, RNF123, BST2, AMHR2, CDK5R1, GLT1D1, KBTBD11, ZNF597, CRTC2, DDIT4, EN2, PPP1R10, SNAI2, FSCN3, JSRP1, TARBP2, HIVEP1,
ARMCX5, DOHH, SHF, PHOSPHO2, ID1, F8A3, GOLPH3, STC2, SHISA4, CLDND2, IGDCC4, PPP1R27, DCPS, UTY, OXCT1, TWF2, KANK4, CYP27A1, HS3ST2, UNC5B, RNF166, CD99L2, MYOF, TMEM209, DCHS1,
AATF, PDZD11, PCDH1, CA2, RNF144A, RASIP1, STRADA, SMIM2, CENPO, GSTM2, CNTFR, SYNJ1, HMBS, TOMM40L, CCHCR1, ROS1, EML5, DKK2, SH2D7, SSX2IP, MMP23B, FZD9, WARS2, BRD1, FOSB,
GJA5, PARD6A, CASP3, PTPRO, TM6SF1, SMIM10L2B, SRR, PEG10, SNCG, ZNF358, RABGGTA, ATAD3A, TNFRSF12A, SCNN1G, IDI2, ZNF768, APELA, AKR1C2, TMEM221, RASSF1, ANKRD35, TMEM139, KRTCAP3, RBM14, GFRA3,
TSHR, NR2E3, ARHGEF18, MTFR1, IER2, YOD1, RHOB, DYNAP, ATP6V0E2, MFAP3L, G0S2, CAPN1, FTCDNL1, FDXR, ZPBP2, PTGES3L-AARSD1, SMCO4, TSPAN9, AGA, SERPINA3, UCHL1, CALML4, TWSG1, S100A16, FGFR4,
SYT6, LBP, DDN, GPR137, BAD, GBP1, GJA4, MCM10, NKX3-1, TDRKH, SF3B4, SNCB, CSRNP3, MSRA, F10, CCDC106, NEDD8-MDP1, DESI2, CNIH3, BGLAP, NECAP1

Down-regulated or lower (209):
ABCG1, ADAM29, ADGRD1, AMT, AREG, ARHGAP25, ARHGAP30, ARHGAP4, ARHGAP45, ARHGAP9, ARHGDIA, ARHGEF35, ARK2C, ARL17A, ARL4C, ATG16L2, ATP8A2, BCL10, BCL11B, BCL2L14, BIN2, BRIP1, BTNL8, CABP4, CALML6,
CAPG, CATSPER4, CCDC170, CCDC191, CCDC27, CCDC38, CCDC81, CD3D, CDCA7, CDH23, CDO1, CENPH, CERKL, CHRNG, CLDN16, CLSPN, CNPY3, CNR1, CPT1C, CRYM, CSMD1, CYP4F3, DACT1, DCX, DNAJC11,
DNAJC25-GNG10, DNM1, DOCK11, DRD4, DUSP4, EPB42, EXO1, EXPH5, FAM229A, FAM3B, FBXW10, FCHSD1, FCN1, FGR, FPR1, FRMPD3, GABRG3, GDPD2, GOLGA6L10, GOLGA6L22, GREM2, GRIA2, GZMA, HBD, HBG2,
HLA-DQB2, HSD17B11, HYDIN, IGFL4, IKZF1, IL17RE, IL32, IL7R, INPP5D, IQCF3, IRX2, ITGAL, ITLN1, KIF14, KIF23, KLK10, KLRB1, KLRK1, LAMP3, LAPTM5, LGR6, LHFPL5, LILRB4, LPAR3, LRFN1,
LRRC7, LRTM3, LURAP1, LUZP2, MAP2, MAP3K15, MAST1, MDGA1, MMP11, MNDA, MS4A7, MSI1, MYLK2, MYO1F, MYOCD, NBPF12, NCF2, NFYA, NHLH2, NKG7, NNMT, NPIPA5, NPIPA7, NSMF, OSR1,
PAK3, PCDHA12, PCDHGA5, PDE3B, PIK3AP1, PIP5K1A, PNPLA1, POMZP3, POTEH, POU2F2, POU5F1B, PRDM11, PRDM9, PRKCB, PRLR, PSMB8, PSTPIP1, PTPRE, PTPRJ, PUS10, RAB36, RAB40C, RAC2, RHBG, RNF208,
RNF39, RUNX3, RXFP1, S100A9, SELL, SERPINA1, SFTA2, SGO1, SH3BP1, SHROOM3, SIGLEC1, SLA, SLC14A2, SMIM5, SORCS1, SPATA32, SPRED3, SPTB, STAR, STIL, STMN3, STX3, SULT1C2, TBC1D3L, TCF7,
TF, TFEC, TFPI2, TMC8, TMEM239, TNR, TOX, TRERF1, TRPV6, TTLL2, TTLL6, UGT2A1, VAX2, VMO1, VNN2, VSIG2, WNT9A, XYLT1, ZNF227, ZNF286A, ZNF410, ZNF420, ZNF425, ZNF441, ZNF461,
ZNF484, ZNF578, ZNF581, ZNF606, ZNF627, ZNF695, ZNF711, ZNF85, ZSCAN4
